# Cd122Hi Cd122Lo Vγ7 Iel GSE85422 1

Organism: Mus musculus
Source: Enrichr library RNAseq Automatic GEO Signatures Mouse
Set type: genes differentially expressed between conditions of a GEO RNA-seq study

Up-regulated or higher (250):
H2bc7, Pimreg, Bub1b, Cdca5, H3c4, Ect2, Zfp808, Gtse1, Tpx2, Gm14021, Cdk1, Birc5, Acoxl, Dnm3, H1f5, Nap1l3, Cnih3, Trip13, Intu, Spag5, Brca1, Nek2, Cdc45, Tdrd3, Smtn,
Knstrn, Shcbp1, Rpl19-ps11, Brip1, Nuf2, Mxd3, Ccnb2, Cip2a, H2ac8, Tnni1, H2bc14, H2bc11, Cenpi, Cdkn2c, Cenph, Ctla2a, Nsdhl, H4c1, Smyd2, H4c11, Pik3cb, H3c15, C1qtnf6, Cks2, H2bc15,
H4c17, H2ac4, Sephs1, Cib2, Poc1a, Vcpkmt, Sulf2, H2bc18, Plk4, H2ac6, Il4, Kif2c, Adgrf3, Spdl1, Eef2k, Parpbp, Ndc80, Lig1, Zwilch, Diaph3, Stmn1, B4galnt4, Col5a3, H3c11, H2bc22,
Pask, Cenpk, Mybl2, Ddias, Rad51ap1, Esco2, Bard1, Cd200r4, Wee1, H4c18, Kntc1, Rnf19b, H2az1, Rnf180, Rrm2, Casp3, Espl1, Cdkn3, Hmgb2, Tacc3, Prr11, Plek, E2f7, Fgd1, Abca13,
Nrcam, Ide, Creb3l1, Fancd2, Melk, Depdc1a, Rtkn2, Mis18bp1, Lgi2, Stil, Pclaf, Cdca8, H2ac15, Bub1, Spp1, Kif20a, Nudt2, Ccne2, Nox1, Arfgef3, Phlda1, Rad51, Cdh13, Troap, Spc25,
H2bc3, Klhdc2, Mad2l1, Prc1, Grb10, H2ac10, H2bc13, HIST1H2AP, H3c6, H2ac11, Smyd3, Ltbp4, Wdr62, Igha, Kif15, Cdc20b, Jazf1, Nmrk1, Ptpn5, H2ac12, Mastl, Il2rb, Knl1, Stk32c, Ccdc34,
H2bc24, Nusap1, Phactr2, H1f4, Zranb3, Gpx8, H2ac7, Itga2, Ppp1r3d, Cdca3, Kif22, Klra5, H3c7, Depdc1b, Clspn, H2ax, H2ac13, H1f3, Cdca2, Ppp2r2c, Sgo2a, Tmprss6, H1f1, H3c1, Efcab11,
H2bc8, H1f2, H3c3, Cela1, Frem2, Ticrr, Srbd1, Ccnb1, H2ac18, Ncapg, H3c13, Syce2, Plk1, Mcm10, Frmd5, H2bc6, Slc43a3, H3c2, Gm14020, Kif11, Cep55, Dhfr, Ccnf, Kif18a, Gzmc,
Hebp2, Lrr1, Mtss2, Klk1b27, Colgalt1, H4c6, Hmmr, H2ac22, Ablim2, Gm45062, Farp1, H2bc9, Anln, Sgo1, Mcam, Ncapg2, Cit, Sytl2, Ccna2, Zfp105, Myo3b, H3c10, Aspm, Mcoln2, H4c2,
H3c8, H4c4, Ska1, Pnpla7, Cenpl, Spc24, Cd200r2, Rad54l, Spats2, Kpna2, Tuba1c, Irf8, Cenpf, Bcl2l15, Zfp367, Aurka, Calm2, Ube2c, Cbx5, Kif18b, Capg, Stk36, Cracdl, Rgs1, Glp1r

Down-regulated or lower (250):
Basp1, Cd300c2, Oas2, Skint3, Ms4a4c, Cxcr4, Cybb, Ifitm6, Rnase6, AB124611, Sirpb1a, Rcor2, Card9, Dok3, Hmga1, Tgif1, Nfam1, Ifitm3, Slc29a3, Erich1, Mefv, AI607873, Sit1, Il7r, Zfp385a,
Osm, Nck2, Trib2, Mcemp1, Bcl6, Plxna3, Tle3, Cd2, Sh2d1a, Ccr2, Trpm1, Plscr3, Kbtbd11, Rcn3, Ly86, Fam199x, Plag1, Cux1, Bcl2a1a, Tgm2, Zeb2, Cxcl9, Adgre5, Tlr1, Arhgef10l,
Enc1, Sell, Plaur, Tlr7, Smad3, Trps1, Scart1, Wfdc17, Tlr13, Dennd2d, Gria3, Bcl9l, Csf2rb, Id3, Il1b, Spi1, S1pr1, Mcub, Ksr2, Fam53b, Scart2, Plxdc1, Hpse, Rasgrp2, Ms4a4b,
Cd14, Stambpl1, Clec4a1, Brsk2, Gpr83, Il4ra, Cldn10, Lef1, Dzip1, Nxpe4, Kdm6b, Ccr9, Tnfrsf25, Amigo2, Sbk1, Slfn5, Slc66a2, P2ry6, Cd28, Rgs18, Ar, Adgre4, Ccr7, Nat8l, Rora,
Gm6189, Tlr9, Fcgr4, Sirpa, Cd5, Il6ra, Sox4, Lrig1, Dse, Sirpd, Haao, Bach2, Treml4, Pld4, Cxcl10, Nsg2, Cd6, Acss2, Tlr8, Igfbp4, Chd3, Gbp6, Klhl24, Notch3, Bst2,
Gfra1, Zbtb18, Dgka, Lrrc75b, Arpp21, Sidt1, Cd180, Ubash3a, Eya2, Gpr141, Cacna2d4, Ephb6, Tmeff1, Sh3bp5, Plxdc2, Klhl14, Krt80, Ly6c2, Sh3kbp1, Clec12a, Zfp326, Mpeg1, Bcl11b, Tpt1-ps3, Rnf144a,
2510009E07Rik, Gm38356, Ifit1bl1, Ramp1, Acp5, Nlrp3, Kdm7a, Rara, Trim30c, Arl5c, Zhx2, Pakap, Slamf8, Tns4, Klf2, Hivep1, Ehd3, Gm14905, S100a4, Nxpe1-ps, Slamf6, Itgal, Kcnn4, Oas3, Chst15,
Pomgnt2, Pygm, Adrb2, Dapl1, Slc15a3, Gm15931, Atp13a2, Socs3, Tbxa2r, Eng, Ptpro, Ms4a6c, Tasl, C3, Gm17509, Apoe, Rgs10, Btla, Trim8, Sox5, Rgcc, Rom1, Pde2a, Frat1, Erf,
Gpr132, Ryr2, Satb1, Fcgr1, Milr1, Tcf7, Gabrr2, Tppp3, Pdcd1, Thy1, Mef2d, Lrrk2, Atp6v0d2, Sdc3, Cyp4f18, Serpinb10, Lyz2, Ear2, Hp, Il17ra, Bsn, Alox5ap, Il10ra, Il1r1, Clec7a,
Hfe, Ccr4, Pou6f1, Sirpb1c, Fcgr2b, Atp8b4, Smad7, Pdgfrb, Fbln2, Gm5511, Cd8b1, Fam117a, St8sia1, Ms4a2, S1pr5, Dnah8, Lgals1, Rasgrp4, Clec4a3, St6gal1, Camsap2, Nr4a1, Aff3, Hid1, Arl4c

Study: GSE85422
